Organism: Homo sapiens
Source: KnockTF
Method: differential expression after knockdown or knockout of a transcription factor or cofactor; direction is not given

Most changed genes, in the source's order (500):
HMOX1, VGF, SCG2, S100A1, DDIT3, NGFR, SLC30A1, SIGLEC9, CSPG4, DKK1, LMO4, ATF3, TM4SF1, GADD45A, CYP1A1, STC1, OPN3, XBP1, A2M, MIMS2, FAP, SEMA5A, BCHE, GATA6, LIPA,
GATA3, CTHRC1, SLC14A1, GYPC, GLUL, AMIGO2, COL4A2, SLC3A2, CXCL3, RAMP1, NFKBIE, TXNIP, ARHGEF2, NME3, ECM1, LGALS3BP, THBS1, LAMA4, AKAP12, GCLM, PLP1, AMOTL2, HMGCR, ALCAM, CRYL1,
FKBP3, GARS1, PBXIP1, CXCL8, SNX1, FAM8A1, P2RX7, GPAA1, PLEKHF1, FXYD3, FOXD1, SP110, KLF5, JAG1, KLF2, UCHL1, CTSK, CCN2, ANXA11, PKIG, CERT1, ABCC3, CD151, CEBPG, SERPINE1,
FKBP10, ITGA3, MTHFD2, PRKCD, HERPUD1, TNFAIP6, PLAT, TNFRSF12A, ERBB3, PLD3, MAN1B1, DYRK3, NUCB1, PPP1R15A, CCNG1, H4C2, SERPINI1, ODC1, CEBPB, APOD, MITF, BCL2A1, MAGED1, PPIF, SERPINA5,
H4C11, H4C6, LY6E, INHBA, LANCL1, MYO10, GDF11, PCK2, NREP, H4C4, GLI3, PAPSS2, PHLDA1, TRIM4, GJA1, PTX3, LUM, PYGL, CDCA5, FZD7, CLU, MAG, CST3, LAMC1, ZYX,
DAAM2, CTNNAL1, ITGAV, EIF5, VDR, SUMF2, PRCP, CEBPD, PMAIP1, PIGT, PTK7, PCOLCE, MRPS18A, PLEKHB1, EGR2, GAMT, SEMA3A, ZNF408, SERPINB8, ENC1, LMCD1, DUSP1, GABPB2, LRP10, MAP3K14,
TLE5, S100A13, NUP50, FASN, PSAT1, ZNF83, BTN3A1, SIL1, RCN2, IGFBP3, SCP2, SLC16A3, HCFC1R1, BSG, MKNK2, LTBP3, ARPC5, BMAL1, NAXE, GRN, SLC2A3, FKBP8, CYB5R2, SLC35B2, TRIP13,
RGS10, GPNMB, H2BC6, AHR, SNAPC1, INPP5F, GSTA4, SYT1, ADARB1, HEY1, APP, AP1S2, SASH1, YARS1, PIGM, SPTBN1, MMP14, COTL1, ECI1, COL11A1, CALR, CBX3, FGF12, SNU13, EFNA1,
ANGPTL4, BFSP1, CCNA2, COL4A1, ANKH, TP53, GPR39, TRPV4, MYC, PTBP2, C1R, MCAM, PSMB9, IFI16, ITM2C, ATRN, COL6A2, PTPRZ1, POLK, FADS2, PLOD3, GBP2, CXCL1, IFITM2, PLA2G4A,
DPP7, FZD6, IL6, MCM6, NR3C1, HLA-DRA, SNX11, GUSB, MGST3, CPSF4, ZNF140, CD74, PTN, DDX39A, IRF1, CRTAP, TGFB1, DAP, COPS7A, COX17, TOPORS, RRAS, ACTR1B, IFITM3, UBE2L6,
BBS2, S100B, DHRS2, SDF2L1, GABPB1-IT1, S100A6, HSD17B4, ITM2B, TXNDC5, WDR1, CCN1, TTC3, MLPH, TRIM11, HOXC13, CGGBP1, HIBADH, BNIP3, ALDH7A1, GAS1, STARD13, CD99L2, ZNF35, ROBO1, CD59,
WARS1, PKD1, DRAP1, CDH19, NCOA3, MAPRE1, HACD1, RAB34, STXBP6, CCL2, NDRG1, SERPINA3, ACY1, BLVRA, PDCD4, LGALS3, DNAAF2, SPARC, GADD45G, MSMO1, UAP1, FSTL1, SLC12A7, ZNF281, PTTG2,
CELSR2, PPIB, FLNB, CRIP2, ZNF106, DPYSL2, AKAP8, RYBP, LGMN, MAN2C1, MOK, LAMB1, SPRY4, H2BC3, EIF2S1, CPM, KIF23, FST, TAGLN2, STX18, VRK2, SPTAN1, ASXL1, B4GALT5, KIF5B,
COL9A3, DNASE2, SCO1, IGFBP6, HLA-DMA, NKX2-2, NNMT, SLC38A1, STUB1, EXTL2, C1GALT1, SMARCA2, IFIT2, TIMMDC1, PON2, UBN1, IARS1, OSER1, KCTD3, FBXO7, MYLK, P3H1, GM2A, HMGB3, MT1F,
FBN1, LMAN2, APOBEC3C, PNMA1, JPT1, NSMCE3, TFE3, PAK1, DEXI, METTL3, CD81, SAP30, BECN1, TUBB, MSN, MAGEF1, BCL6, POLR1D, APOBEC3B, ITPK1, COL18A1, TP53TG1, CITED1, CHORDC1, MAN2B1,
VLDLR, HPCAL1, DPM2, RGS4, EIF2S2, DLX1, LRR1, SNX5, ACADVL, IL13RA1, MECP2, EEF1G, QARS, ILKAP, TNC, RRAGC, LSAMP, UQCRC2, OAT, RAB38, GLG1, GALK1, STX8, ALDH1A3, SRI,
UBE2G2, FLOT1, EZH2, HLA-DPA1, MT1X, SSR4, SLC25A13, RPL39, CARHSP1, DDOST, PFKM, TRA2A, PANK2, LGI4, MPDZ, DNASE1L1, AKR1B1, SOCS2, GSPT2, NDUFS2, LBR, TRAF3, EPS8L2, H4C16, LOXL2,
RNPEP, SMARCD3, SERPINH1, RANGAP1, STAG1, SLC2A1, IL11, BCAP31, MATN2, APOE, DECR2, NUP58, NFE2L1, FAM217B, DECR1, SQSTM1, LRPAP1, LAMB2, DIAPH2, SMARCA1, SLC25A1, CEMIP2, HIRA, BLVRB, MFNG,
EEF1A2, ELOVL5, CTH, GNAS, ARHGAP11A, HLA-A, BCCIP, PPM1D, CTBS, NF2, SFPQ, XPOT, SUCLG2, TMSB4X, FBXW7, SERPINB6, ADAR, IFNAR2, RAE1, GSTT2, TAF12, MANBA, NDUFA11, ENSA, DCTN6,
CSNK1D, CDC34, RALA, MCL1, GAD1, TNFAIP3, IGFBP7, MOCS2, RAD50, DBI, KHDRBS3, FOXC1, EMD, TCEA2, BACE2, PLRG1, SGSH, VCL, GADD45B, MAF, MAFF, DPYD, RACK1, PSMD12, PIGS

Perturbed factor: SOX2 (DataSet_01_46)
